STK11 knockdown 96h HCC515
Homo sapiens, Enrichr library L1000 Kinase and GPCR Perturbations

Set type: genes differentially expressed after knockdown, knockout, mutation or overexpression of the named gene
Resource: https://clue.io/

Up-regulated or higher (300):
ABCF2, ABO, ACTG1, ADAM22, ADAM3A, ADCY10, ADCYAP1R1, ADRA1A, AKAP6, AKIRIN2-AS1, AKT2, ANAPC1, ANKH, ANKMY1, ANKRD26, APOE, ARHGAP1, ASB7, ATF7, ATG13, ATOH1, AVEN, AVPR1A, B4GALT6, BAIAP2L2,
BCL9, BTBD7, BTG4, C22orf31, C5AR2, CACNA1E, CACNB1, CACNB4, CAPN10, CCDC40, CCDC70, CCNB1, CCPG1, CCT8L2, CDC14B, CDH20, CDK11A, CDK13, CDK5R1, CEP152, CFAP68, CHRNA10, CHRND, CIITA, CLOCK,
CLUL1, CNGB3, COL4A1, COLGALT1, COX4I1, CPSF7, CREBZF, CRHR2, CRY2, CYP2A7P1, CYSLTR1, DCAF1, DCAKD, DDR1-DT, DGKE, DHX34, DNAJB12, DPY19L1P1, DUX4L8, E2F4, EDRF1, EEF1G, EFCAB6, EHMT1, EIF2B2,
EMC1, EN2, ERAP1, EXOSC1, FAM120C, FAM224A, FASTKD4, FBXO22, FBXO24, FRMPD4, FZD7, GAB1, GABRA4, GABRG3, GABRR1, GAL3ST4, GCGR, GCM1, GCNT2, GDNF, GHITM, GIT2, GNL3LP1, GPR4, GRIA3,
GRIN2B, GRM1, GRM8, GTPBP10, H2BC15, HAP1, HCRTR1, HEPH, HEXA, HOOK2, HOXA2, HOXA7, HOXB9, HS3ST3B1, HTR1D, HTR7, HUWE1, IDI2-AS1, IFNA5, IFNA6, IGH, IGHA1, IL17A, INTS14, INTS15,
IRGC, ITGB1, ITSN2, KANSL3, KIF20B, KIF25, KLF8, KLHL25, KLK15, KPLCE, KRT8, KRTAP1-3, KRTAP4-7, KRTAP9-9, LAMB4, LARGE1, LARP4B, LATS1, LIMD1, LINC00312, LINC00588, LINC00837, LOC100130331, LOC100131298, LOC145678,
LOC157562, LOC339290, LOC400084, LOC646934, LOC729799, LPAR4, LRAT, LRCH4, LRRC37A4P, LY6G6E, MAGEC3, MATN1, MBTD1, MCF2, MCF2L2, MCMBP, MDM2, MFAP1, MKRN7P, MLL4, MLLT10, MORC1, MRPL16, MTSS2, MYH15,
NAT10, NCLN, NKX6-1, NR2F6, NUP160, NUP205, NYX, OCM2, OR10H1, OR2J3, OSBPL7, PAK1, PARP16, PAXBP1, PCDHB17P, PCYT1B, PDE11A, PDPR, PDX1, PHAF1, PIWIL1, PKD2L2, PLK4, POLE, POPDC2,
POU3F4, PPY2P, PRSS53, PTGIS, PTPN21, PTPRS, RANBP1, RASSF8, RBM22, RCAN3, RDH8, RFC1, RFX7, RIN3, RMDN3, RNF32, RORB, RPAP1, RPL13, RPL17, RPL23AP53, RPL7, RPL7A, RPLP1, RPS13,
RPS15, RPS16, RPS20, RPS24, RPS27, RPS27A, RPS28, RPS4X, RPS6, RPSA, RRH, RRN3P1, S1PR4, SCARB1, SEC61A2, SGCG, SLC12A5, SLC19A3, SLC38A10, SLC4A10, SLC6A11, SLC9A2, SNAPC4, SNRNP200, SOX1,
SOX30, SPG7, SPPL2B, SRRM1, SRRT, SSRP1, STK10, SYCE1L, TAF7L, TAP2, TBX19, TCP10L3, TEDAR, TEX13A, TEX28, TEX41, THRA, TIGD6, TMEM144, TNFSF11, TRAF3IP3, TRAF6, TRIM46, TRPC5, TSPAN2,
TTLL5, TTTY2, TUBGCP2, TUBGCP5, UBE2D4, UNC5C, UPF1, URB1, USP53, VENTXP1, VIPR2, WDR59, WNT8B, YY2, ZCCHC14, ZCCHC4, ZNF10, ZNF142, ZNF37BP, ZNF41, ZNF484, ZNF493, ZNF518A, ZNF770, ZSWIM1

Down-regulated or lower (300):
ACVR1B, ADAMTS8, ADGRB2, ADGRB3, AFF2, AGFG2, AGO4, AGTR2, ASIC2, ASIC3, ASIC4, ATN1, ATP1A3, AVP, B3GALT5, BEAN1, BIRC5, BMP7, BMP8B, BRSK2, BTN2A3P, C3orf18, CABP1, CABP2, CACNA1H,
CACNG5, CARF, CBX8, CCDC51, CCDC87, CCDC9, CD68, CDC42EP4, CDH6, CDX4, CEP104, CEP164, CEP72, CFAP410, CFAP74, CFLAR, CHRNE, CNOT6, CNTN2, COG2, COPS6, COPS7B, CPLANE1, CPNE6, CPVL,
CRHR1, CRX, CSF2, CSPG5, CYP19A1, DAB1, DCAF15, DESI1, DHRS12, DMPK, DNAJB5, DNAJC17, DOT1L, DR1, EAPP, EDA, EHD2, EIF4EBP2, EXOC7, EXT1, FAM149B1, FAM3A, FAM90A1, FFAR2, FMO6P,
FOXE3, FPR2, GABRB3, GADD45A, GADD45GIP1, GIN1, GJB3, GJC2, GNAT1, GP9, GPATCH8, GPER1, GPR12, GPR45, GRIK1, GRIK5, GSG1, GUCY1A2, H2AC15, H2AC18, H2AC4, H2AP, H3-4, H3C1, H3C6,
H4C2, HCFC1R1, HOXD9, HSF2BP, HTR1A, HTR6, IFNA7, IGLV6-57, IKZF2, IKZF3, IL18BP, IL33R, INSRR, IRAK4, IRF2, KCNA2, KCNA3, KCND3, KCNJ13, KCNJ4, KIFBP, KLF15, KLK13, KRT19P2, KRT32,
KRT35, KRT76, KRTAP5-9, L3MBTL1, LIM2, LINC00474, LOC100131825, LOC100287387, LOC440792, LOC729164, LOC79999, LPCAT3, LRRC8E, LSM14B, MAPK4, MBD2, MC3R, MEAK7, MED16, MED20, MED31, MEGF8, MMP20, MOS, MPP2,
MR1, MRPL19, MRPL28, MS4A2, MTHFR, MTMR10, MTMR8, MTNR1B, MYL6, MYO7B, N4BP2L2-IT2, NEK1, NEU2, NFIC, NIF3L1, NOVA2, NPAP1, NPEPPS, NPTX2, NPY2R, NR1H4, NR5A1, NRDE2, NRL, NSD1,
OMP, OPN1SW, OPRL1, OPRM1, OR11A1, OR1A1, OR6A2, OR7A10, PARP11, PAX4, PCDH1, PCDHGA9, PDE3A, PDE6H, PDE9A, PDLIM7, PGM5, PHF24, PHLDB1, PIGQ, PIP5K1C, PLCH2, PLEKHA2, PLEKHH3, PLEKHM1,
PLXNB3, POU3F1, POU3F3, PRCC, PSMB6, PSME2, PTGER1, PTH1R, PTPRJ, PYHIN1, RAB27A, RAB3GAP2, RAB8B, RECQL5, RHOT2, RNF40, RO60, ROS1, RPN1, RPS2P45, SCAND2P, SDK2, SEC22A, SECTM1, SEMA3B,
SH2D3A, SH3BP2, SLC12A4, SLC12A9, SLC17A1, SLC17A3, SLC25A30, SLC2A9, SLC8A1, SNAPC2, SNN, SPDEF, SREBF2, SSTR4, ST8SIA4, STK38, SYDE1, SYT12, TAAR2, TADA2A, TAS2R13, TAS2R14, TBC1D29P, TBL1Y, TBX4,
TCF20, TES, THOC6, TINF2, TLR8, TMEM212, TMPRSS11D, TNKS, TNRC6B, TP53AIP1, TRPC7, TSR3, TTC21B, UBXN7, UCP1, UIMC1, ULBP1, ULK4, UNKL, VEGFD, VPS50, VPS9D1, WASHC3, WNT2B, ZBTB22,
ZFP36L1, ZHX3, ZIC4, ZKSCAN3, ZKSCAN5, ZMYM5, ZNF132, ZNF134, ZNF135, ZNF154, ZNF197, ZNF205-AS1, ZNF3, ZNF419, ZNF446, ZNF480, ZNF507, ZNF557, ZNF606, ZNF613, ZNF669, ZNF771, ZNF787, ZSCAN12, ZSCAN32
